Gene set: CRCGN014_HEPG2_24H:K03
Species: Homo sapiens
Database: Harmonizome dataset Carcinogenome Chemical Perturbation Carcinogenicity Signatures
Description: methyl methacrylate 39.0 um perturbation at 24 h in HEPG2 (Carcinogenome)
Set type: small molecule perturbation
Association: gene-small molecule perturbation associations by differential expression of gene following small molecule perturbation
Measurement: gene expression by L1000 assay

Increased expression (14):
- NOTCH1 (notch receptor 1)
- CIAO3 (cytosolic iron-sulfur assembly component 3)
- NUDT9 (nudix hydrolase 9)
- IKZF1 (IKAROS family zinc finger 1)
- BTK (Bruton tyrosine kinase)
- CASP2 (caspase 2)
- ADGRE5 (adhesion G protein-coupled receptor E5)
- EPHB2 (EPH receptor B2)
- ST3GAL5 (ST3 beta-galactoside alpha-2,3-sialyltransferase 5)
- UBQLN2 (ubiquilin 2)
- MTERF3 (mitochondrial transcription termination factor 3)
- ABCC5 (ATP binding cassette subfamily C member 5)
- CXCL2 (C-X-C motif chemokine ligand 2)
- TBXA2R (thromboxane A2 receptor)

Decreased expression (21):
- LDHD (lactate dehydrogenase D)
- ZNF586 (zinc finger protein 586)
- FABP5 (fatty acid binding protein 5)
- VAT1 (vesicle amine transport 1)
- THAP11 (THAP domain containing 11)
- RGS2 (regulator of G protein signaling 2)
- CCDC86 (coiled-coil domain containing 86)
- DNAJA3 (DnaJ heat shock protein family (Hsp40) member A3)
- DNM1L (dynamin 1L)
- PEG10 (paternally expressed 10)
- CDC20 (cell division cycle 20)
- CDKN1B (cyclin dependent kinase inhibitor 1B)
- SUPV3L1 (Suv3 like RNA helicase)
- MAPK13 (mitogen-activated protein kinase 13)
- PTPRK (protein tyrosine phosphatase receptor type K)
- FASTKD5 (FASTK mitochondrial RNA regulator 5)
- FGFR4 (fibroblast growth factor receptor 4)
- NGRN (neugrin, neurite outgrowth associated)
- SCGN (secretagogin, EF-hand calcium binding protein)
- TLR4 (toll like receptor 4)
- SLC17A5 (solute carrier family 17 member 5)
